Set: BRD-K05104363_PD-184352_HS578T_24_h_1.11_um
Species: Homo sapiens
Database: Harmonizome dataset LINCS L1000 CMAP Signatures of Differentially Expressed Genes for Small Molecules
Set type: small molecule perturbation
Association: gene-small molecule associations by differential expression of gene following small molecule perturbation
Measurement: gene expression by L1000 assay

Increased expression (61):
1060P11.3 ACTC1 ATP1B1 BAG2 CAP2 CD58 CDKN1C CEACAM5 CEBPD CFD CRYAB DAPK1 DEPTOR DHCR7 DIXDC1 DSP EAPP EFNB2 FAM50A FEZ2 GATA6 GLS GOLGA8A GREM1 GSN
GSTM3 H2AC6 H2BC12 HSPB7 INSR ISG15 ITPR1 JAM3 MCAM ME1 PDCD4 PDGFC PDLIM5 PRDX2 PROM1 RASGRP1 RCN1 SC5D SEPTIN6 SLC19A2 SLC1A4 SLC25A4 SLC7A11 SORBS2 SQLE
STK26 SULF1 TFF3 TOX3 TP53I3 TPD52L1 TPM1 TSC22D3 TXNIP VLDLR YPEL5

Decreased expression (89):
- ADRB2 (adrenoceptor beta 2)
- ALDH1A3 (aldehyde dehydrogenase 1 family member A3)
- ASF1B (anti-silencing function 1B histone chaperone)
- BRCA1 (BRCA1 DNA repair associated)
- CAMK2N1 (calcium/calmodulin dependent protein kinase II inhibitor 1)
- CCL4 (C-C motif chemokine ligand 4)
- CCND1 (cyclin D1)
- CCND2 (cyclin D2)
- CD44 (CD44 molecule (IN blood group))
- CDC25A (cell division cycle 25A)
- CDC45 (cell division cycle 45)
- CDC7 (cell division cycle 7)
- CDCA4 (cell division cycle associated 4)
- CDK1 (cyclin dependent kinase 1)
- CDK2 (cyclin dependent kinase 2)
- CENPU (centromere protein U)
- CP (ceruloplasmin)
- CRISP3 (cysteine rich secretory protein 3)
- DHFR (dihydrofolate reductase)
- DNAJA3 (DnaJ heat shock protein family (Hsp40) member A3)
- DTL (denticleless E3 ubiquitin protein ligase adapter)
- DUSP6 (dual specificity phosphatase 6)
- EGR1 (early growth response 1)
- ETV1 (ETS variant transcription factor 1)
- ETV5 (ETS variant transcription factor 5)
- F3 (coagulation factor III, tissue factor)
- FABP5 (fatty acid binding protein 5)
- FANCG (FA complementation group G)
- FEN1 (flap structure-specific endonuclease 1)
- FJX1 (four-jointed box kinase 1)
- FOSL1 (FOS like 1, AP-1 transcription factor subunit)
- FOXM1 (forkhead box M1)
- GAL (galanin and GMAP prepropeptide)
- GINS1 (GINS complex subunit 1)
- GINS2 (GINS complex subunit 2)
- GJA1 (gap junction protein alpha 1)
- GMNN (geminin DNA replication inhibitor)
- GRB7 (growth factor receptor bound protein 7)
- GRIA2 (glutamate ionotropic receptor AMPA type subunit 2)
- IL1R2 (interleukin 1 receptor type 2)
- KIF18B (kinesin family member 18B)
- KLK5 (kallikrein related peptidase 5)
- LIG1 (DNA ligase 1)
- MAFB (MAF bZIP transcription factor B)
- MCM10 (minichromosome maintenance 10 replication initiation factor)
- MCM2 (minichromosome maintenance complex component 2)
- MCM3 (minichromosome maintenance complex component 3)
- MCM4 (minichromosome maintenance complex component 4)
- MCM5 (minichromosome maintenance complex component 5)
- MCM6 (minichromosome maintenance complex component 6)
- MCM7 (minichromosome maintenance complex component 7)
- MELK (maternal embryonic leucine zipper kinase)
- MTHFD1 (methylenetetrahydrofolate dehydrogenase, cyclohydrolase and formyltetrahydrofolate synthetase 1)
- NDC80 (NDC80 kinetochore complex component)
- NET1 (neuroepithelial cell transforming 1)
- NUP85 (nucleoporin 85)
- PARP2 (poly(ADP-ribose) polymerase 2)
- PBK (PDZ binding kinase)
- PCLAF (PCNA clamp associated factor)
- PCNA (proliferating cell nuclear antigen)
- PFKFB3 (6-phosphofructo-2-kinase/fructose-2,6-biphosphatase 3)
- PNP (purine nucleoside phosphorylase)
- POLE2 (DNA polymerase epsilon 2, accessory subunit)
- PON3 (paraoxonase 3)
- PRIM1 (DNA primase subunit 1)
- PRKD3 (protein kinase D3)
- PTHLH (parathyroid hormone like hormone)
- RACGAP1 (Rac GTPase activating protein 1)
- RAD51AP1 (RAD51 associated protein 1)
- RFC3 (replication factor C subunit 3)
- RFC4 (replication factor C subunit 4)
- RRM1 (ribonucleotide reductase catalytic subunit M1)
- RRM2 (ribonucleotide reductase regulatory subunit M2)
- SCG5 (secretogranin V)
- SERPINB2 (serpin family B member 2)
- SERPINB5 (serpin family B member 5)
- SLPI (secretory leukocyte peptidase inhibitor)
- SNRPB (small nuclear ribonucleoprotein polypeptides B and B1)
- SRSF7 (serine and arginine rich splicing factor 7)
- STMN1 (stathmin 1)
- TFPI2 (tissue factor pathway inhibitor 2)
- TIMELESS (timeless circadian regulator)
- TK1 (thymidine kinase 1)
- TMSB15A (thymosin beta 15A)
- TOP2A (DNA topoisomerase II alpha)
- TUBA4A (tubulin alpha 4a)
- TYMS (thymidylate synthetase)
- UBE2C (ubiquitin conjugating enzyme E2 C)
- ZWINT (ZW10 interacting kinetochore protein)
